Organism: Homo sapiens
Source: CM4AI KOLF21J CRISPRi Gene Perturbation Atlas, Harmonizome

Up-regulated genes (226):
RUVBL2, SH3TC2, NDUFC2, CTSS, SAP30, SETSIP, ARHGEF33, ARHGAP36, LTBP1, APOH, UBE2G2, TNFSF10, FOLR3, LMOD3, MIA, ZC2HC1B, CEP295NL, GIMAP4, AVPR1B, CLCF1, OR3A1, OXGR1, ACKR2, SPINK1, C19orf73,
C13orf46, KBTBD6, WDSUB1, ZAP70, HAPLN2, AFM, KCNQ3, PPBP, DLK1, HBM, PGBDF, APOC2, LGI1, CFHR1, OR14A16, ANAPC2, CITED1, GUCY2D, CSNK1A1L, SNAP91, GEMIN4, GOLGA8H, FBXL14, HSD17B1, CTXND1,
CLCN1, ATG4A, PEAR1, GRM2, MAL, KLK7, CFAP95, THBD, MYL10, PHOSPHO2-KLHL23, IFIT2, SIX1, ANXA1, METTL22, MAPK11, ASAH2, KHDC1, DCAF4, KRTAP13-4, FOXG1, FAM25A, TSPAN32, SLC46A2, PPP4R3A, MYF5,
CCL25, BMP8B, MDFIC2, TNNI3K, RIN1, CD274, A1CF, OTOP2, BTNL8, VAX2, GPR50, NLRP3, NCF2, MGAM2, C6orf58, MAP6D1, TACR1, LHX1, SAMD15, RANBP3L, AGO1, OR1A1, MYADML2, OR2A7, TEX38,
TBX10, AKAP8L, ANKRD63, RUFY1, ELL3, SLC10A3, ATG10, RAD51AP2, CCN3, BLVRA, C11orf86, LOC122526780, RNF39, DNAAF8, AMH, KRTAP5-11, TMEM233, ZNF436, ARGFX, TACR2, DNASE1L1, CLEC7A, PIK3CG, CFAP65, LCNL1,
CPA2, JADE3, GRIN3B, LARGE1, NPIPA7, SHC3, DMRT1, DHH, SPHK1, CLEC3A, TRAF5, IRX3, GJA10, H1-0, AXDND1, IL2RA, GDF9, TMEM244, ZMAT3, SLC25A45, DPYSL2, GPR85, UGT1A8, FBP2, UPK1B,
CD38, PNOC, P2RY11, TMEM132D, HCRTR1, CA9, HTR1E, SMYD1, AOC3, HEATR9, CD160, LDHAL6B, CLIC3, ATP5MGL, OR2A5, RGPD3, STX10, MILR1, CFAP45, KIF16B, PSMD13, PKD2L1, DAO, PTGDR, SLC26A9,
C12orf71, PGR, SLA2, LRRC24, IRGM, SST, CD177, OXCT2, SOX30, EDAR, MAGEA3, CDH9, ASCL5, RAB36, NPY2R, CHIT1, PNMT, ZMYND10, TMPRSS6, PIWIL3, SYCP1, KCNJ2, PKIA, ATOH7, DUOX1,
SYNGR4, ASB4, GPR55, MLC1, IL31RA, CRYBA4, POLR3B, FAM222A, C7orf57, CAPN11, HDLBP, UNC45B, ZNF214, MOS, LGALS4, CCDC27, TCEA3, GNRHR, NMUR1, OR8J1, GNA15, COX7B2, TTC9B, FOXL1, KCNC2,
GPRC5A

Silenced gene: TLCD5
